# KU-C104495

Organism: Homo sapiens
Source: Enrichr library LINCS L1000 Chem Pert Consensus Sigs
Set type: genes differentially expressed after treatment with a drug or compound
Resource: https://maayanlab.cloud/sigcom-lincs/#/Download

Up-regulated or higher (247):
CXCL9, TMPRSS3, SERPINE2, PODXL, FOLR1, FHOD3, CTPS2, SLC27A2, GGCT, MTA1, TCIM, PLXNB2, COL4A3, RNASE2, CLC, ELANE, CDK2AP1, NREP, MYL6B, CHI3L1, PDGFC, SCARB2, DYNLT1, AZGP1, CD40,
AP2S1, SERPING1, AP1S1, APH1A, CSF2RB, RAD23B, SNX10, GBP2, EAPP, ST6GALNAC5, BAD, CREB1, MEIS1, CDH13, RPS6KA2, DHRS3, TBC1D9, LTA4H, VAMP8, TOB1, SULF1, TIMP1, DAZAP2, MPO, SUMO3,
MMP7, MAMLD1, MEF2C, BLNK, RARRES2, CDK5R1, IRX5, TGFBR2, ALDOB, GPM6A, NNMT, SPATS2L, DLST, COL10A1, PDCD4, PBX3, FTO, YME1L1, ICA1, RPRD1A, SRP72, OAZ3, PON2, L1CAM, SLC5A6,
VCAN, CD163, PCSK6, HOXA5, CAPRIN1, UBE2E3, CDS1, CHMP3, FILIP1L, SORBS2, MAP3K5, PPP1R14B, KDM5D, CTSZ, ARPP19, FCER1G, GULP1, NR4A2, GNS, DDX3Y, CITED2, COQ2, IER3, MS4A3, PCNA,
LTF, AZU1, CLDN10, RDX, MT1E, TP53I3, GTF2I, EPCAM, ZNF331, S100A8, KRT19, MYOF, EREG, EIF1AY, SLC3A1, CSDE1, RAD51C, PTTG1IP, RGCC, EGR1, RRS1, TPM2, VTCN1, ID2, CRISP3,
STEAP3, MRPL33, SERPINA3, CPA3, ESRRG, MAPKAP1, ADAM28, KCTD20, DAZAP1, LMAN1, UBE2G2, AEBP1, ACYP2, F2R, KRT18, DACH1, CETN2, PAWR, ID3, TRIM14, LRRC15, CDC42, EIF4G1, FAM120A, SEC23B,
FOS, CLEC11A, HNRNPA0, WASF1, TGFB1, QDPR, MYO6, TAGLN, NRP1, GASK1B, FBP1, CYBRD1, PELI1, SIK1, TACSTD2, AGR2, EEF1A2, ZNF532, PSMD5, AREG, LMO4, PRG2, MAP7, CCN1, SCNN1A,
CAV2, NOL3, GAS1, TNNC1, RGS1, PRKAR2B, STXBP2, HSPG2, EFEMP1, RAB11FIP1, ORM1, ACP2, MOXD1, ACADM, CYFIP1, PDZK1, ADGRG6, ITGBL1, MYO1B, MGP, TMEM45A, POLE3, SLC31A2, DPP4, EIF2AK1,
ACSL1, DHCR24, DUSP1, GRK2, PDE4B, GALNT3, PRPF4, OSBPL10, AMIGO2, THBS1, SHTN1, CRYAB, EIF3I, GADD45B, SORT1, LAP3, SRSF1, HOXC6, KCNS3, IFT57, MYO5C, SLC34A2, BGN, ACOT9, ENOPH1,
EFHC1, FCN3, RAB13, CRABP2, RBBP8, EPS8L2, HMGN1, ALAD, PPA2, AK1, ANXA3, TAGLN2, TFDP1, PSMC3, RPS4Y1, SHB, VPS28, DHCR7, NES, NT5DC2, CPD, LMNB1

Down-regulated or lower (245):
ACSF2, ADAMTS5, ADM, AGAP1, AKR1B1, AKR1B10, AKR1C1, AKR1C2, AKR1C3, ALDH1A2, ALDH3A1, ARG2, ARID4B, ASS1, BAG3, BMP2, BMP5, BMPR1A, CACNA2D2, CCDC86, CCL20, CCNB1, CCNF, CD3D, CDC25B,
CDK7, CDKN3, CEACAM5, CEACAM7, CHCHD7, CHMP4A, CHMP6, CHST2, CLCA1, CLEC3B, COCH, COL14A1, COL6A3, COLEC12, CPEB1, CPNE1, CREB3L1, CRYM, CSTB, CX3CR1, CXCL1, CXCL14, CXCL3, DDIT3, DDX10,
DEFA6, DHRS2, DIO1, DLK1, DNAJA3, DNAJB1, DYRK1A, EFHD2, ELMO1, ENO2, EPS8, ETV5, FA2H, FABP5, FAM162A, FASTKD5, FBXL12, FCGBP, FGFR1, FMOD, FOXO1, FRZB, GAREM1, GCLC, GCLM,
GDF15, GEM, GJA1, GLDC, GNG11, GOLGA8H, GPRC5A, GPX2, GSPT2, GTF2IRD1, GZMA, GZMH, HIC2, HK2, HMGCS1, HMOX1, HSPA2, HSPA8, HSPH1, ICAM2, IFI27, IFI6, IGFBP5, IKZF1, IL13RA2,
IL17RB, IL1RN, IL6R, IMPA1, ISG20, ISLR, ITM2A, ITM2C, JAM3, JARID2, JCHAIN, KCNE4, KCTD9, KDM3A, KDM6A, KIF2A, KLF5, KLRK1, KYNU, L1TD1, LGR5, LIF, LIPG, LOXL2, LPAR1,
LRP4, LYPD3, MAN1C1, MAPKAPK5, MAST4, MATN2, MBNL2, MBP, MTERF3, MUC2, NANOG, NDRG4, NECTIN3, NET1, NGDN, NID2, NOTCH2NLA, NRCAM, NRIP1, NRN1, NTRK2, NTS, OGN, OPN3, PARM1,
PCDH17, PCK1, PCOLCE2, PDGFRL, PFKP, PGF, PHF20, PIM2, PIP4K2A, PIP5K1B, PLOD2, PNMA2, POLR1D, PPARG, PPIF, PRR5, PTGDR, PTGER2, PTGER4, PTN, PTRH2, PTX3, PYGB, RAB15, RAD9A,
RAP1GAP, RB1CC1, RBM15, RBM34, REG1A, REG3A, RGS5, RNF128, RNF167, RNMT, RPP38, RUNX3, S100P, SATB2, SCAND1, SCG5, SCML1, SCN3A, SERINC5, SERPINB2, SERPINI1, SLC26A3, SLC2A1, SLC35G2, SLC39A14,
SLC4A4, SMAD3, SMAD7, SMC1A, SPARCL1, SPINK1, SPOCK1, SQSTM1, STC1, STC2, STUB1, STX1A, SUV39H1, TBPL1, TBX3, TCF7, TEX10, TFF3, TGFBI, TGFBR3, TGIF1, TIMM9, TIPARP, TLE1, TLE4,
TNFRSF1A, TNMD, TP53BP2, TRAF3IP2, TSKU, TSPAN7, TSPAN8, TSPYL5, TXNRD1, UCHL1, VEGFA, VLDLR, WASL, WIPF2, XBP1, XYLT1, YTHDF1, ZG16, ZIC1, ZMIZ1
